Gene set: acute myocardial infarction DOID-9408 mouse GSE775 sample 1002
Species: Mus musculus
Database: Enrichr library Disease Perturbations from GEO
Study: GSE775
Set type: genes differentially expressed in disease samples or models against controls
Resource: http://www.ncbi.nlm.nih.gov/geo/

Up-regulated or higher (352):
Ackr3 Acot9 Acta1 Acta2 Actb Actc1 Actg1 Actn1 Actn4 Actr2 Actr3 Adam19 Ahnak Akirin2 Akr1a1 Ankrd1 Ankrd10 Anxa2 Anxa3 Anxa5 Anxa6 App Arf1 Arf4 Arg1
Arhgdia Arl2bp Arl6ip5 Arpc2 Art3 Atf1 Atf3 Atf4 Atp13a3 Atp1b3 Atp5f1c Atp6v0c Atxn10 Azin1 Bag3 Bgn Btg2 Calm1 Capza1 Carm1 Casq1 Cav3 Ccl2 Ccl7 Ccl9
Ccn1 Ccn2 Cct7 Cct8 Cd14 Cd164 Cd53 Cd63 Cd93 Cebpb Cebpd Cfl1 Cfl2 Chchd10 Chd4 Chpt1 Ckmt2 Clic1 Clic4 Cltc Clu Cnbp Cnot1 Col1a1 Col4a1
Col4a2 Col5a2 Col6a3 Cox6a1 Crip1 Cryab Cs Csrp3 Cstb Ctps1 Ctsl Ctss Cxcl1 Cxcl5 Cyfip1 Cyp4b1 Dbi Dctn6 Ddx39b Dipk2a Dnaaf10 Dnajb4 Dnttip2 Dstn Dynll1
Eci2 Eef1a1 Eif1a Eif3c Eif3m Eif4ebp1 Emp1 Enah Erh Esd Etfdh Fbln2 Fermt2 Fgl2 Fhl1 Fkbp1a Fkbp5 Flot1 Fscn1 Ftl1-ps2 Gadd45g Gdf15 Gja1 Gk Gm11353
Gm11847 Gm15772 GM19491 Gm6570 Gnai2 Gorasp2 Gspt1 Gtpbp4 H2ac6 H3f3a H3f3b Hbegf Hif1a Hk1 Hmox1 Hnrnpdl Hprt1 Hsd17b11 Hsp90aa1 Hspa1a Hspa5 Hspa8 Hspb2 Hspd1 Hypk
Ier3 Ifitm3 Ifrd1 Igf1r Il1b Itgb1 Junb Jund Kif5b Klf6 Lcn2 Ldha Lgals1 Lilrb4b Litaf Lmna Lpp Lrg1 Lrrc59 Ly6a Lyz2 Mafk Mapk6 Mbnl1 Mettl9
Morf4l2 Mrpl52 Mrps34 Msn Mt1 Mt2 Mthfs Myh9 Myl1 Myl12b Myom1 Nckap1 Ndufa13 Ndufb8 Nfe2l2 Nhp2 Npm1 Nppa Nppb Nrap Osmr Ostc Pabpc1 Pcbp1 Pdk4
Perp Pgk1 Phlda1 Pkp2 Plec Plin2 Plin4 Plk2 Plp2 Pno1 Pnp Polr2l Ppa1 Ppia Ppp1r14b Ppp2r1a Ppp2r5c Prmt1 Prnp Psma3 Psma4 Psma5 Psmc6 Psmd1 Psme4
Ptma Ptp4a1 Pttg1ip Rab11a Rab11b Rab7 Rack1 Ran Rars1 Rasl11b Rbbp7 Rbm3 Rbpms Rcan1 Rela Retreg1 Rgcc Rhob Rhoc Rpl10 Rpl10a Rpl13 Rpl18 Rpl22l1 Rpl23a
Rpl27a Rpl28 Rpl3 Rpl36 Rpl37 Rpl5 Rpl7 Rpl7a Rplp0 Rplp1 Rps10 Rps11 Rps16-ps2 Rps18-ps6 Rps19 Rps2 Rps26 Rps27a Rps28 Rps3a1 Rps5 Rpsa-ps10 Rrad Rras Rtn4
S100a10 S100a11 S100a6 S100a8 S100a9 Saa3 Serinc3 Serp1 Serpina3n Serpine1 Serpinh1 Sft2d1 Sgcg Spp1 Shroom3 Slc25a20 Slc35b1 Slc38a2 Slc3a2 Slmap Socs3 Sptan1 Srsf2 Ssr3 Stat3
Stk40 Stmp1 Sumo1 Svil Tagln2 Me1 Tfpi Thbs1 Timp1 Timp3 Tmed10 Tmem38b Tmod3 Tmsb10 Tmsb4x Tom1 Tpm4 Tra2b Tram1 Trir Trnt1 Tsc22d1 Tspan9 Tspo Tuba1a
Tuba1b Tuba1c Tubb2a Tubb3 Tubb5 Tubb6 Twf2 Txn1 Txnip Txnrd1 Tyrobp Uba2 Uba5 Ubxn4 Uck2 Ugdh Unc119b Vasp Vcl Vmp1 Wdr1 Wdr77 Wsb2 Xbp1 Xirp1
Ywhag Zwint

Down-regulated or lower (248):
Oga Dscaml1 Atp2a2 Mmut Pygm Cish Uqcrc1 Pxmp2 Sdhc Mrpl23 Aldoa Mgst3 Hadhb Mapkapk2 Gpx3 Ca14 Hint1 Adcy6 Tef Mdh2 Plk3 Myl2 Pkig Abcc9 Nrdc
Dmpk Cacna1c Ubb Ginm1 Sod1 Lmo7 Bzw2 Gdpd3 Tmem119 Ndufb11 Fahd1 Chchd7 Foxo3 Alas2 Rps6 Frmd5 Ptgds Pabpc4 Cpxm2 H2-T18 Nipsnap2 Sgca Suclg2 Gstm1 Ces1d
Il10rb Ndufv2 Nr1d2 Eci1 Npc1 Elob Gstk1 Fabp3 Uqcrq Hopx Hba-a1 Trim27 Angptl2 Psmd7 Hmgb3 Tle5 Dync1h1 Tmed4 Ptp4a3 Ank Mrpl18 Reep5 Sprr1b Efnb3 Oxct1
B2m Atp5po Atp5f1a Slc25a39 Immp1l Rnaset2a Bsg Prkar1a Acadl Hbb-b2 Pah Mrpl39 Gsn Aco2 Mid1ip1 Hbb-b1 Fh1 Bckdhb Ethe1 Kcnj11 Ephx2 Ak1 Stk39 Slc25a11 Cavin2
Vegfb Pafah1b1 Ndufa5 Chchd3 Ndufa11 Slc25a4 Ltbp4 Hba-a2 Eef1d Ppara Ptov1 Cox7c Schip1 Eef1a2 Bnip3 Anapc11 Uqcc1 Dlg1 Laptm4a Smdt1 Nudt3 Mybpc3 Yipf4 Dbp Rbm38
Uqcrc2 Crip2 Tango2 Ift81 Tnnc1 Tpt1 Ogdh Fastk Herpud1 Gpam Fah Ndufs2 Hrc Rps27rt Ndufs1 Corin Ndufv1 Pptc7 BC004004 Polr2m Sdhd Atp5f1e Pfkl Ndufs6 Itm2b
Slc4a3 Ppp2r5a Ech1 GM19558 Cog6 Ldhb Hint2 Slc2a4 Ndufb2 Rpl37a Hdlbp Ncbp2as2 Ndufb10 Fhod3 Ephx1 Ndufs5 Gatd3a Nudt4 Kmt5a Coq10a Lpl Gapdh Gstp1 Tmem205 Egln1
Clptm1 Cox7b Golga4 Cpt2 Nnt Mef2a Gpx4 Dynll2 Gpc1 Lpin1 Ndufs3 Ccng1 Phyh Rnf10 Ptcd2 Ube2b Myom2 Mlf1 Cox8b Pnpla2 Hibadh Pdha1 Mrpl30 Atp5pf Phtf2
Ndufa8 Uqcrh Idh2 Echs1 Rabac1 Bri3 Pfkm Fxyd1 Tbc1d10a Eif1 Ctsd Myh6 Acadm Gys1 Arfgef1 Gm10221 Nampt Pygb Cox6c Uqcr11 Grcc10 Ndufa7 Uqcr10 Tnnt2 Dcn
Uqcrb Ldb3 Ndufa6 Lamp1 Tcea3 Eno3 Cox7a1 Cox6a2 Pip4k2c Sspn Rsrp1 Fhl2 Ndufa2 Acaa2 Trp53inp2 Ubl5 Fmc1 Smpd1 Tnni3 Glrx3 Amd2 Sesn1 Myl3
